indapamide-2322
Homo sapiens, Harmonizome dataset CMAP Signatures of Differentially Expressed Genes for Small Molecules

Set type: small molecule perturbation
Association: gene-small molecule associations by differential expression of gene following small molecule perturbation
Measurement: gene expression by microarray

Increased expression (99):
- CDC42BPA (CDC42 binding protein kinase alpha)
- CYP3A5 (cytochrome P450 family 3 subfamily A member 5)
- TP53AIP1 (tumor protein p53 regulated apoptosis inducing protein 1)
- LLGL1 (LLGL scribble cell polarity complex component 1)
- WIPI2 (WD repeat domain, phosphoinositide interacting 2)
- SLC19A3 (solute carrier family 19 member 3)
- NFKBIB (NFKB inhibitor beta)
- SAFB (scaffold attachment factor B)
- DDX51 (DEAD-box helicase 51)
- MOGAT2 (monoacylglycerol O-acyltransferase 2)
- OSBPL7 (oxysterol binding protein like 7)
- F13A1 (coagulation factor XIII A chain)
- PWAR5 (Prader Willi/Angelman region RNA 5)
- PVT1 (Pvt1 oncogene)
- PRKCE (protein kinase C epsilon)
- CYTH4 (cytohesin 4)
- ZC3H7B (zinc finger CCCH-type containing 7B)
- LINC03124 (long independently transcribed non-coding RNA 3124)
- RAPGEF5 (Rap guanine nucleotide exchange factor 5)
- PML (PML nuclear body scaffold)
- CNR2 (cannabinoid receptor 2)
- SPN (sialophorin)
- KERA (keratocan)
- PCNX1 (pecanex 1)
- GLB1L (galactosidase beta 1 like)
- ZFAND5 (zinc finger AN1-type containing 5)
- SPOCK2 (SPARC (osteonectin), cwcv and kazal like domains proteoglycan 2)
- COL17A1 (collagen type XVII alpha 1 chain)
- ERC1 (ELKS/RAB6-interacting/CAST family member 1)
- HSF2BP (heat shock transcription factor 2 binding protein)
- ASPH (aspartate beta-hydroxylase)
- PHF14 (PHD finger protein 14)
- NUP188 (nucleoporin 188)
- TBXA2R (thromboxane A2 receptor)
- FGFR1 (fibroblast growth factor receptor 1)
- WNT16 (Wnt family member 16)
- CYP19A1 (cytochrome P450 family 19 subfamily A member 1)
- ONECUT2 (one cut homeobox 2)
- NR3C1 (nuclear receptor subfamily 3 group C member 1)
- CHRNA9 (cholinergic receptor nicotinic alpha 9 subunit)
- DBP (D-box binding PAR bZIP transcription factor)
- ESR1 (estrogen receptor 1)
- PDLIM7 (PDZ and LIM domain 7)
- INO80D (INO80 complex subunit D)
- RALGPS2 (Ral GEF with PH domain and SH3 binding motif 2)
- POU2F2 (POU class 2 homeobox 2)
- KRT83 (keratin 83)
- MAPK8 (mitogen-activated protein kinase 8)
- PON1 (paraoxonase 1)
- COL4A6 (collagen type IV alpha 6 chain)
- SPP1 (secreted phosphoprotein 1)
- PSG6 (pregnancy specific beta-1-glycoprotein 6)
- SYDE1 (synapse defective Rho GTPase activating protein 1)
- TIAM2 (TIAM Rac1 associated GEF 2)
- MST1L (macrophage stimulating 1 like (pseudogene))
- EML2 (EMAP like 2)
- ZFHX4 (zinc finger homeobox 4)
- CAV2 (caveolin 2)
- ZBTB44 (zinc finger and BTB domain containing 44)
- SERPINE2 (serpin family E member 2)
- TMOD1 (tropomodulin 1)
- SRSF5 (serine and arginine rich splicing factor 5)
- GYG2 (glycogenin 2)
- TBC1D2 (TBC1 domain family member 2)
- ADORA1 (adenosine A1 receptor)
- SLC10A1 (solute carrier family 10 member 1)
- DSC2 (desmocollin 2)
- ERP44 (endoplasmic reticulum protein 44)
- CD8A (CD8 subunit alpha)
- CPQ (carboxypeptidase Q)
- GJD2 (gap junction protein delta 2)
- ATP6V1G2 (ATPase H+ transporting V1 subunit G2)
- KIR3DL1 (killer cell immunoglobulin like receptor, three Ig domains and long cytoplasmic tail 1)
- FRMD1 (FERM domain containing 1)
- RHBG (Rh family B glycoprotein)
- ZFP36L2 (ZFP36 like 2 zinc finger CCCH-type)
- ORM1 (orosomucoid 1)
- TACC1 (transforming acidic coiled-coil containing protein 1)
- CD84 (CD84 molecule)
- SHFL (shiftless antiviral inhibitor of ribosomal frameshifting)
- PRMT2IP (PRMT2 interacting protein)
- HMGN5 (high mobility group nucleosome binding domain 5)
- SLC7A9 (solute carrier family 7 member 9)
- SLPI (secretory leukocyte peptidase inhibitor)
- LAT2 (linker for activation of T cells family member 2)
- IL1R2 (interleukin 1 receptor type 2)
- POFUT1 (protein O-fucosyltransferase 1)
- ASTN1 (astrotactin 1)
- ZFYVE9 (zinc finger FYVE-type containing 9)
- DLGAP4 (DLG associated protein 4)
- BCL2 (BCL2 apoptosis regulator)
- PTHLH (parathyroid hormone like hormone)
- GK3 (glycerol kinase 3)
- STUM (stum, mechanosensory transduction mediator homolog)
- HUS1 (HUS1 checkpoint clamp component)
- RNF125 (ring finger protein 125)
- ADRA1D (adrenoceptor alpha 1D)
- BORCS6 (BLOC-1 related complex subunit 6)
- JCAD (junctional cadherin 5 associated)

Decreased expression (98):
A4GALT, AMT, APOD, ASAP1-IT1, C14orf93, C19orf73, CACNA1H, CHAC1, CLCN6, CTC1, CTSK, DMTN, DPY19L1P1, EDAR, EEF2KMT, EHMT1, ENTPD5, F3, FAABTP, FAM184A, FKBP5, FLJ11710, FLRT3, FLT4, FOXI1,
GIT1, GLS2, GMEB1, GNG4, H4C1, HDAC11, HLA-DMA, HOXC10, HP1BP3, HTR1E, IDI2-AS1, INPP5K, IPPK, ITGA5, KCNN1, KCNN2, KCNS1, KDM8, KIAA0319L, KIAA0513, KLF3, LHX1, LYPD1, MAP3K3, MAP3K6,
MCOLN3, MICAL1, MYO19, NPM3, NYNRIN, OAS3, OLFML2A, PARD6A, PGR, PIBF1, PITPNM1, PLEKHA6, PLEKHO2, POLH, POLL, PRICKLE3, PRKACG, PRODH, QTRT1, RAB3D, RFTN1, ROM1, RPL13P5, RRP9, SAYSD1,
SCGB2A2, SKI, SLC25A23, SLC2A11, SLC44A1, SORBS3, SOX12, SP1, TAB1, TCTA, TRABD, TRAPPC2, TRNAU1AP, VPS50, XAB2, XRCC3, ZNF134, ZNF205, ZNF211, ZNF394, ZNF446, ZNF506, ZNF767P
